DTP3_NCI-H1573
Homo sapiens, Harmonizome dataset Tahoe Therapeutics Tahoe 100M Perturbation Atlas

DTP3 perturbation in NCI-H1573 cell line (Tahoe Therapeutics)

Set type: drug perturbation
Association: gene-drug perturbation associations by differential expression of gene following drug perturbation
Measurement: gene expression by RNA-seq

Increased expression (100):
EGFR, PLEC, GPRC5A, SHANK2, CEMIP, DOCK5, THSD4, SRRM2, MYH9, AHNAK, RNF213, SMAD3, INTS6, SAMD4A, TNIP1, KCNMA1, SOD2, GRAMD1B, EEF2, ASPH, AGAP1, IGF1R, ARGLU1, TBC1D22A, LAMB3,
HSPA8, TRAPPC9, MAML3, SLTM, SEMA4B, DYNC1H1, MYOF, CYP24A1, GRB10, HNRNPA2B1, LPP, KRT7, KRT8, RERE, HYOU1, LGALS12, SHB, DOCK1, LOC112694756, TNS3, HDLBP, NR4A1, PDLIM5, RPL3, ANKRD11,
HNRNPH1, SVIL, SCEL, NPAS2, SLC38A2, EFNA5, ERRFI1, PRKAR1A, FNDC3B, BACE2, SMYD3, ANKRD10, TBC1D8, CAPZA2, KRT18, PM20D1, UBR4, AEBP2, CTBP2, BCAR3, ABCC3, PPP2R2C, IGFBP3, SLC2A1, NIBAN2,
HSP90AA1, MACF1, RPS3, NTSR1, SF3B1, GNPDA1, FOXP1, EIF4B, CELSR1, STC1, AGO2, HNRNPD, CMIP, SLC5A3, EEF1G, SEMA3C, SQSTM1, ATP1B1, CNOT12, GOLGA3, PPP1R15A, HOMER1, HLA-B, BZW1, ZNF185

Decreased expression (100):
- GAPDH (glyceraldehyde-3-phosphate dehydrogenase)
- ERO1A (endoplasmic reticulum oxidoreductase 1 alpha)
- NAMPT (nicotinamide phosphoribosyltransferase)
- TXNRD1 (thioredoxin reductase 1)
- GSK3B (glycogen synthase kinase 3 beta)
- FTL (ferritin light chain)
- JMJD1C (jumonji domain containing 1C)
- TMEM165 (transmembrane protein 165)
- AKR1C1 (aldo-keto reductase family 1 member C1)
- ANKRD12 (ankyrin repeat domain 12)
- CCNL1 (cyclin L1)
- FTH1 (ferritin heavy chain 1)
- P4HA1 (prolyl 4-hydroxylase subunit alpha 1)
- RICTOR (RPTOR independent companion of MTOR complex 2)
- SPAG9 (sperm associated antigen 9)
- RAP1B (RAP1B, member of RAS oncogene family)
- CSNK1A1 (casein kinase 1 alpha 1)
- MKI67 (marker of proliferation Ki-67)
- ASH1L (ASH1 like histone lysine methyltransferase)
- BLZF1 (basic leucine zipper nuclear factor 1)
- MARK3 (microtubule affinity regulating kinase 3)
- PTPN12 (protein tyrosine phosphatase non-receptor type 12)
- PDIA3 (protein disulfide isomerase family A member 3)
- RAB7A (RAB7A, member RAS oncogene family)
- PHLDA1 (pleckstrin homology like domain family A member 1)
- ARID4B (AT-rich interaction domain 4B)
- SCD (stearoyl-CoA desaturase)
- TSC22D2 (TSC22 domain family member 2)
- KMT2E (lysine methyltransferase 2E (inactive))
- ELL2 (elongation factor for RNA polymerase II 2)
- RTN4 (reticulon 4)
- NGLY1 (N-glycanase 1)
- ARID2 (AT-rich interaction domain 2)
- DTNA (dystrobrevin alpha)
- RABGEF1 (RAB guanine nucleotide exchange factor 1)
- RNMT (RNA guanine-7 methyltransferase)
- PDE8A (phosphodiesterase 8A)
- SLC38A1 (solute carrier family 38 member 1)
- SLC7A11 (solute carrier family 7 member 11)
- KDM2A (lysine demethylase 2A)
- FHIP1A (FHF complex subunit HOOK interacting protein 1A)
- MON2 (MON2 regulator of endosome-to-Golgi trafficking)
- HSP90B1 (heat shock protein 90 beta family member 1)
- UBA6 (ubiquitin like modifier activating enzyme 6)
- TMSB10 (thymosin beta 10)
- SETD5 (SET domain containing 5)
- GBE1 (1,4-alpha-glucan branching enzyme 1)
- USP53 (ubiquitin specific peptidase 53)
- SUCO (SUN domain containing ossification factor)
- OSMR (oncostatin M receptor)
- RBPJ (recombination signal binding protein for immunoglobulin kappa J region)
- KDM5B (lysine demethylase 5B)
- LRP1B (LDL receptor related protein 1B)
- UBE2D3 (ubiquitin conjugating enzyme E2 D3)
- PTGS2 (prostaglandin-endoperoxide synthase 2)
- CDCP1 (CUB domain containing protein 1)
- TPD52 (tumor protein D52)
- PUM2 (pumilio RNA binding family member 2)
- BIRC6 (baculoviral IAP repeat containing 6)
- HSPA5 (heat shock protein family A (Hsp70) member 5)
- ARRDC3 (arrestin domain containing 3)
- BRWD3 (bromodomain and WD repeat domain containing 3)
- UBC (ubiquitin C)
- GPHN (gephyrin)
- YWHAZ (tyrosine 3-monooxygenase/tryptophan 5-monooxygenase activation protein zeta)
- RAB1A (RAB1A, member RAS oncogene family)
- SEC61G (SEC61 translocon subunit gamma)
- GLS2 (glutaminase 2)
- LANCL2 (LanC like glutathione S-transferase 2)
- STAT1 (signal transducer and activator of transcription 1)
- ITGB1 (integrin subunit beta 1)
- RPS2 (ribosomal protein S2)
- PAFAH1B1 (platelet activating factor acetylhydrolase 1b regulatory subunit 1)
- RPS6KA3 (ribosomal protein S6 kinase A3)
- CARD16 (caspase recruitment domain family member 16)
- NDUFV2 (NADH:ubiquinone oxidoreductase core subunit V2)
- DNAJC3 (DnaJ heat shock protein family (Hsp40) member C3)
- CCDC186 (coiled-coil domain containing 186)
- HMGCS1 (3-hydroxy-3-methylglutaryl-CoA synthase 1)
- GOLGA4 (golgin A4)
- SENP5 (SUMO specific peptidase 5)
- H1-0 (H1.0 linker histone)
- TFG (trafficking from ER to golgi regulator)
- NIPBL (NIPBL cohesin loading factor)
- WASF2 (WASP family member 2)
- ZNF292 (zinc finger protein 292)
- PNISR (PNN interacting serine and arginine rich protein)
- PAPOLA (poly(A) polymerase alpha)
- PRRC2C (proline rich coiled-coil 2C)
- CPEB2 (cytoplasmic polyadenylation element binding protein 2)
- AMN1 (antagonist of mitotic exit network 1 homolog)
- TAF1D (TATA-box binding protein associated factor, RNA polymerase I subunit D)
- CD55 (CD55 molecule (Cromer blood group))
- ATP11B (ATPase phospholipid transporting 11B (putative))
- CES1 (carboxylesterase 1)
- FNIP1 (folliculin interacting protein 1)
- RUNX1 (RUNX family transcription factor 1)
- P4HB (prolyl 4-hydroxylase subunit beta)
- GPAT3 (glycerol-3-phosphate acyltransferase 3)
- PRKRIP1 (PRKR interacting protein 1)
